# PRKCE knockdown 96h MCF7

Organism: Homo sapiens
Source: Enrichr library L1000 Kinase and GPCR Perturbations
Set type: genes differentially expressed after knockdown, knockout, mutation or overexpression of the named gene
Resource: https://clue.io/

Up-regulated or higher (300):
AATF, ABHD6, ACVR1B, ADAMTSL4, ADCY10, AGGF1, AGO1, AGTR2, AKAP7, AKIRIN2-AS1, ALK, ANKRD34C, ANKRD40CL, APOL3, ARHGAP35, ASIP, ATP6V1B1, ATXN3, ATXN8OS, B3GALT5, BBS10, BBS7, BCAT1, BTN2A3P, BTRC,
BZW2, C2orf68, CA7, CACNA1G, CASQ1, CC2D2B, CCDC121, CCPG1, CEBPD, CEP41, CFAP74, CHRNB4, CHST5, CLCN4, CNOT2, COL4A3, COL4A4, CPT2, CPVL, CRKL, CROCCP3, CTAGE1, CYP2U1, CYP2W1, DBT,
DDI2, DEXI, DGCR5, DHX57, DKFZP434C153, DLK2, DNAJC6, DOP1B, DSTYK, DTNA, DYNC2LI1, EEF1G, EFL1, ENOPH1, EPB41L5, EPM2A, EPOR, ERAP1, ERMAP, ESRRB, FAM186A, FAM224A, FAM66D, FAM86C1P, FIG4,
FOXN3-AS2, FRAS1, GABRQ, GARNL3, GFM1, GIPC2, GLE1, GMEB2, GNRHR, GOLGA6A, GP6, GPATCH2L, GPATCH4, GPR107, GPR157, GPR39, GPR45, GPR68, GPX5, GRIN2C, GRM6, H3C7, HCG26, HCN4, HCRT,
HEPH, HERC4, HLA-DRB6, HNF4A, HOXD11, HR44, HRC, HRH4, HS6ST1, HSP90B1, HTR1A, HUNK, IFNA10, IFNA17, IFNA2, IFNW1, IFT74, IKBKB, IL23A, INHBC, KALRN, KCNIP1, KDM4A, KIAA0485, KIAA0509,
KIR3DL1, KLHL22, KLHL4, KNL1, KRT32, KRT84, KXD1, L3MBTL1, LCOR, LGALS13, LINC02249, LINS1, LOC389906, LPCAT3, LRRN2, LYPLA2P1, LZTS1, MAGEA11, MAGEC3, MAMLD1, MANEA, MAP2K5, MAP3K13, MAPK1IP1L, MARK4,
MASP2, MC3R, MCF2, MCHR1, ME2, METTL5, MGC4859, MOBP, MPP3, MRPS11, MTNAP1, MYH4, MYL3, MYL9, NDUFV2, NEURL1, NIPSNAP3B, NOVA2, NR5A1, NRG1, NRXN1, NTNG1, NUDT7, NYX, OPN1SW,
OR10H3, OR10J1, OR1F1, OR2B2, OR2C1, OR2F1, OR2W1, OR6A2, OR7A17, OR7E19P, OTOF, P2RY1, PAPOLG, PAPPA2, PARG, PARP6, PATJ, PCNX2, PDCD1, PIWIL2, PKDREJ, PKLR, PKP2, PLA2G5, PLPPR4,
PLSCR2, POPDC2, POU3F3, POU6F1, PPBPP2, PPFIA3, PPP1R3A, PPP5C, PRDM10, PRKACA, PRKX, PRO2012, PROZ, PRPF6, PTPN21, QTRT1, R3HDM1, RABGGTB, RACK1, RALGPS1, RASSF7, RAVER2, RBM26, REPS1, REXO4,
RFX1, RFXAP, RGS6, RGS7, RGSL1, RHD, RHPN1-AS1, ROCK1, RPL11, RPL28, RPL7, RPL9, RPS14, RPS2P45, RPS4X, RPS7, RUNX1T1, S1PR2, SAMHD1, SAXO6, SDHB, SLC12A4, SLC24A1, SLC25A14, SLC25A30,
SLC49A3, SLC8B1, SMAD2, SMIM8, SNHG20, SNX29, SOX14, SP2, STEEP1, TAS2R13, TAS2R16, TAS2R8, TBC1D30, TCL6, TCP10L, TEX41, TIAM2, TMEM212, TNK1, TNNI3K, TP53AIP1, TPT1, TRADD, TREM2, TRPC3,
TRPM3, TRPV5, UBC, UMOD, UROD, USP22, USP49, USP53, VPS13A, VPS13C, WRNIP1, WSCD2, ZBTB40, ZFC3H1, ZNF154, ZNF180, ZNF223, ZNF287, ZNF395, ZNF440, ZNF695, ZNF696, ZNF79, ZSCAN32, ZSWIM1

Down-regulated or lower (300):
LOC100134713, FBXW10B, ATP2B3, EEF1A1, ZIC4, FOLH1, CHRNA10, CACNG4, MOS, ASNSD1, TRBV10-2, HECW1, KATNB1, ABCF3, ICMT, DKFZP434A062, MKRN3, DCLK2, GPR135, KCNH1, CDK17, IZUMO4, SCN5A, XCR1, HDAC4,
YJU2, RMND5B, ARMC6, RPL41, RRP7A, SMR3A, CRYGA, NEU3, OR7C1, IGFALS, SOCS3, ITGA5, TSPY1, GRIN2A, BMP15, IMPG2, CEP97, CCDC87, PARP2, DNAJB12, TNP1, NECTIN1, TSSC4, GNAI3, E2F3,
FGF16, LIMS2, PRLH, BOP1, HDAC6, NAGLU, MYO9B, PACC1, C13ORF41, POLM, BTG4, PRKCE, PHF7, CDK10, PRKAG2, NAT8B, FOLH1B, AP1AR, H4C4, IBSP, MTHFR, CA5BP1, ZNF668, KCNA2, GRAP2,
B4GALT7, CEPT1, HCFC1, ARFIP1, NSL1, EHMT2, TEX13B, TGIF2, RPL19, PAXIP1, PDS5A, INCENP, MLL4, LPA, KCNK7, LTBR, PYHIN1, TBC1D29P, C2CD5, POLG2, SRSF3, WNT8B, ABCB9, DIAPH1, SORBS3,
ATG4B, SLCO2B1, RPS10, MGAT4B, SCNN1G, CDKN2D, TAPT1, PKNOX2, GRIP1, YTHDF3, FMO6P, CYP2A13, CCDC40, CSK, A4GALT, TMEM248, ELL, LRCH3, RXRB, LSR, CAPN10, TEX28, FGF6, PUF60, TRAPPC8,
GIGYF2, OR7E156P, OGG1, NUP210, PAK6, PSME3, TACR1, RIBC2, DGKQ, LMAN1L, KRT83, RPS15, ALDOAP2, CFAP410, ZC2HC1C, DOCK5, PHLDB1, MIF, RPLP0, GABRG3, TIMM9, BTBD7, C1orf159, PRRG2, POLR2C,
SPHK2, HSPB1, ING1, ACE, SIPA1, EIF4EBP2, KCNJ14, DNAI2, AP4M1, RPL35A, BMP8A, SIGLEC7, LTB4R, SPEF1, PRAMEF12, FASTKD5, H2AC4, CASR, L2HGDH, ASMT, TAAR3P, RBPJL, RCVRN, PCDHA2, RSPH14,
LOC730227, SENP5, ZFP64, PCNA, LOC100129648, HTR5A, CDK9, CDS2, STMN1, MAG, TWF2, TXNRD3, EML3, ICE2, FGF23, CBX2, RIMS2, GSN-AS1, PCDHB11, POLD2, SLC19A4P, CYLC1, SH3TC2, CHST15, TADA3,
MYOD1, ADRA2B, RBM12B-AS1, NPFFR1, GRIN2D, NCKIPSD, KIAA0586, TTLL5, PIGH, INSL6, HES2, RDH8, FOXL1, FAM114A1, RTEL1, PITX3, CCNK, CCL2, SBF1, RGR, POMT2, RFC1, CADM3, MELTF, KRTAP1-3,
CIAO1, PHF11, MTFR1, OR5I1, RCE1, GPSM3, S100A4, PHF2, VWA7, NDUFS7, ATAD3A, HUWE1, HTR1D, H1-1, NECAB3, BRSK2, HAPLN2, WNT1, ATXN3L, HMGXB3, HOXD9, NFKB2, RIF1, MTMR8, POLR2I,
GLB1L, RPL23A, RPN1, OSBP2, DKKL1, PKD2L2, NPDC1, HEMK1, OSM, SMAD5-AS1, ARID4B, KCNC4, OSGEPL1, CNTRL, CNPY2, NFKBIA, ZNF282, NDUFS8, CHRNA6, FTCD, CRY2, TRPC4AP, PRR7, MYCBP, HOXB3,
F12, GIPR, LHX5, LRRC14, HLCS, TPD52L2, RPS18, PBRM1, CYB561D2, VIPR2, TBX6, DPF1, GIPC1, SSX5, ARL3, OR10C1, KLK15, FURIN, NRF1, ZNF549, PPIA, HERC2P3, FAAP100, ADORA1, TNN
